Organism: Homo sapiens
Source: Enrichr library HDSigDB Human 2021
Set type: gene signatures collected for Huntington's disease research
Resource: https://www.hdinhd.org/

Genes (321):
LGALS9 ALDH1L2 SERINC2 MS4A6E NIT2 IRF8 TREM2 ELOVL1 RBM47 FXYD2 MFSD1 LY9 DLAT TMA7B HEXB KLHL8 SUN5 IFI27 IDH3A POLK AFF4 CASQ1 GLB1 COX11 VAV1
CAPRIN1 CSF1 BET1 BRCC3 TMEM209 RAB32 SELENOP SLC1A3 C1QA KCNAB2 MYO1F SH3RF2 DOCK3 FCGR3A SEC22C SLU7 SCARA5 UBTD2 C4B TNIP1 SH3PXD2B PHEX CLCN1 FHOD1 C4B_2
GPNMB SFT2D2 RIPK2 VCAM1 SEMA6B PRDM9 XRCC2 TAC3 GTF2IRD1 NAP1L1 HNRNPLL AKR1A1 GORASP1 RAB6C NUSAP1 UTP6 NSUN5 SLC2A6 ACTC1 AMD1 LGALS9C DOLPP1 DPT GBP4 DENR
FAM78A LRRC20 APCDD1 KLK1 OGN SIGLEC24P ZDHHC3 KCNK13 SLAMF9 LSP1 LGALS9B ELMO3 SDCBP TMEM143 MAU2 IFI27L2 PHKA1 ADAMTS2 DNAJB2 HLA-DQB2 PKDCC MS4A6A HID1 P2RY6 PRKAB2
HNRNPA1L3 RHOBTB2 REEP5 ARHGAP30 TWIST1 CSNK1D TST NTRK2 DHDH LYZ SHISA5 SGPL1 ATP6V1A OR2I1 FCGR2A B2M OSGIN1 STYX RHBDD1 PTPRO AKT2 MED19 MMP28 CDNF TRPV2
SERPING1 MEAK7 UAP1L1 SLCO2B1 HAL DUT STAB1 FUNDC1 BTBD9 FCGR2B MAN2B1 KHK PTPN6 CCL8 HNRNPH1 SIRPG WNT4 REEP6 PRDM7 IL4I1 GRK2 CTSC HLA-DMA TMEM106C C1GALT1C1
SIGLEC1 LIN7C APIP ARFGAP2 KCNAB1 OASL2P LMNB1 PI16 SCN4B TNFAIP2 DCUN1D2 CCL21 IL33 SLC60A2 TAAR4P NCF4 MFNG SMYD3 MMP3 TMEM131 SUN2 CCL4L2 RAB6D NUCLEOLIN SELENBP1
LAPTM5 DNAI1 STK32B PLEKHA2 NCKAP1L DAGLA GHR TIAM1 MTAP PCLO DHRS9 COTL1 TRAPPC5 BMPER MMP10 CSPP1 SRPRA CALM2 NT5E C2CD2 ENOX2 RALA CLEC10A SEPTIN6 DRAM1
MMP14 CLEC6A C4A ZNF467 RNMT LGALS3 YIPF6 HLA-DQB1 ZZZ3 CELF2 TMEM161A ACOT7 UEVLD C1QTNF1 GPX3 FCGR3B TMA7 CCL4L1 SLC25A44 CALM3 CASP1 VPS37B UBE2L6 EMILIN2 HSDL1
GMFG CD83 RNF11 GOPC SORT1 NLRC3 CTSS NSUN5P2 KCNK2 CCL25 DRAM2 VIPR2 SARS1 PORCN AIMP2 CRCP FCGR2C USP41P TBC1D31 DNASE1L1 IFIT2 GSTP1 CIB2 NDUFB11 CTSK
WARS1 SLC40A1 COBL CCL4 PLEK ARL3 FAM204A OCIAD2 F2RL3 ADGRE1 VAMP1 RGS10 ANG PNCK GDAP1 ZBTB38 RENBP GRN NUDT6 C2 HNRNPA1 HNRNPA1L2 METTL21EP WHR1 IGFBP5
GBP7 LTA4H PLAAT1 USP18 IFIT3 KIF2A WDR70 CD68 IFI27L1 SLC37A4 MAPDA MEGF10 NDUFB4 MS4A7 PEX13 APOE MBP LEPROTL1 ARHGEF10L BDH2 EMB RAB10 FGF10 PLAC8 TGFBR1
CTSB CD84 SIRPA CUTALP G6PC2 PLCG2 PLEKHB1 PLCD4 PLD4 CD74 LGALS3BP SIGLECL1 RAB6A ADARB1 PARD6G STXBP4 KCNIP1 SIRPB1 CARNMT1 MMD CD209

Set: Genes Up-Regulated In Expression In HSALR 20B Myotonic Dystrophy Mice Treated With ASO 445236 Vs Untreated HSALR 20B Mice GSE38962
Study: GSE38962
